Organism: Homo sapiens
Source: CM4AI KOLF21J CRISPRi Gene Perturbation Atlas, Harmonizome

Up-regulated genes (245):
GPR149, CD27, BMP8B, FNDC8, CLEC5A, B3GALT2, C1orf198, UBQLNL, ENTHD1, C1orf232, ZC3H11D, LAPTM5, H2BC3, BMP3, PPP1R14C, AMH, BTN2A2, DRC1, MORC1, ZNF534, SPMIP10, FBXW10B, COL8A2, HSPB6, SPINT4,
MYH6, CD19, SMIM17, STRIT1, LCT, HJV, GYS2, PCDHB6, ELOVL1, GABRA6, SULT2A1, IRX3, MBNL2, CDX1, SLC40A1, SYBU, IFIT1B, SAMD12, NRM, PENK, HUS1B, KLK8, GATA3, IL5RA, SLC35D3,
EPO, ALAS2, DMRTA2, CABCOCO1, FCGR2A, CA7, PSKH2, SDK1, CDK20, IRF8, HLF, DEFB109B, SERPINE1, TSSK6, CFAP73, RUNX1, TNFAIP6, NOB1, LRRC3, CNTN4, CMTM7, YDJC, TGM2, EFCAB6, POLD1,
GADD45GIP1, CD300A, VXN, KCNE2, ZFP92, FZD9, HYAL1, GFY, CD52, HAMP, ARAP2, LPO, TMEM225B, CNR2, IKZF3, TMEM121, BTG4, NUDT18, KCNA7, EFEMP2, S100Z, ELMOD1, PROB1, HAPLN2, CFAP157,
DDX4, EBF2, NDRG1, PTTG2, IGSF3, CLDN2, NPFF, CFAP74, CCDC9B, ENTPD8, SLC44A4, CD34, GPR63, LOXL4, CFAP107, SPATA46, MAGEA2, BMP8A, MROH5, ENPP6, TMEM45B, AZU1, CYP4A11, MED1, MUC1,
DBH, RANBP3L, GFPT2, SOWAHA, S100A14, AMDHD1, RNF40, AVP, BTBD1, BGN, P2RX7, SLC11A1, MCTP1, FAM209B, SNTN, UCP3, TNFSF15, FGF6, RFT1, SYNPO2L, NGEF, SPHK1, COX7B2, TRPV3, ADORA1,
CRLF2, TMEM178A, SHTN1, MOK, HCRTR1, ZHX1, ITGB7, TBPL2, TRIM25, SACK1A, RDH12, ABHD15, CPLX1, XKR3, SLC6A17, IRGM, FNDC7, PANO1, DUSP10, GPR17, GAL3ST2, TMIGD3, EIF1AX, IGFBP2, FER,
OXT, KCNJ1, C5AR2, RNF31, GDNF, GKN2, PTP4A1, GPR82, CDKN2A, DUSP19, PON3, SYTL5, APOBEC3G, HGD, CPTP, RAB3IL1, ITGAL, GRK7, ALOXE3, GPR37L1, NPY2R, GFM2, IGFBP7, GCKR, FOSB,
C8orf90, RGL4, HCN2, PPP1R27, NUTF2, DCAF6, SLC9C2, PDE7B, RGS11, ENTPD2, ACTG1, GOLGA6L7, TSPAN32, PTGDS, CLEC18B, MYBPHL, BCAS1, TRAM2, NT5DC4, GSDMC, GBX1, NADK, OSBPL6, VSIG10L2, LGSN,
KCNT1, PLAC8, DCDC2B, NUP62CL, PSORS1C1, SP6, FKBP6, COX7A1, TRPA1, IFT81, LZTFL1, EXTL1, CRIP1, TAS2R43, CBX4, IL20RA, IL6, MYL7, SGPP2, PLA2G10

Silenced gene: LSM5
